CPC014 VCAP 24H-t0507-8790-10.0
Homo sapiens, Enrichr library LINCS L1000 Chem Pert

Set type: genes differentially expressed after treatment with a drug or compound
Resource: https://clue.io/

Up-regulated or higher (33):
- CFLAR (CASP8 and FADD like apoptosis regulator)
- DENND2A (DENN domain containing 2A)
- CALU (calumenin)
- NR0B2 (nuclear receptor subfamily 0 group B member 2)
- ZZEF1 (zinc finger ZZ-type and EF-hand domain containing 1)
- NOX4 (NADPH oxidase 4)
- P4HA2 (prolyl 4-hydroxylase subunit alpha 2)
- EI24 (EI24 autophagy associated transmembrane protein)
- NR0B1 (nuclear receptor subfamily 0 group B member 1)
- NOSIP (nitric oxide synthase interacting protein)
- CAPN10 (calpain 10)
- GULP1 (GULP PTB domain containing engulfment adaptor 1)
- CMAS (cytidine monophosphate N-acetylneuraminic acid synthetase)
- ABCA5 (ATP binding cassette subfamily A member 5)
- ABCA6 (ATP binding cassette subfamily A member 6)
- ODR4 (odr-4 GPCR localization factor homolog)
- GK (glycerol kinase)
- PLCB3 (phospholipase C beta 3)
- ITCH (itchy E3 ubiquitin protein ligase)
- ZSCAN12 (zinc finger and SCAN domain containing 12)
- ERG28 (ergosterol biosynthesis 28 homolog)
- CACNB2 (calcium voltage-gated channel auxiliary subunit beta 2)
- PIGF (phosphatidylinositol glycan anchor biosynthesis class F)
- NR3C1 (nuclear receptor subfamily 3 group C member 1)
- CAMK2B (calcium/calmodulin dependent protein kinase II beta)
- ZYX (zyxin)
- APOE (apolipoprotein E)
- IGFBP1 (insulin like growth factor binding protein 1)
- ZRSR2 (zinc finger CCCH-type, RNA binding motif and serine/arginine rich 2)
- RAD50 (RAD50 double strand break repair protein)
- BCL7C (BAF chromatin remodeling complex subunit BCL7C)
- CACNA1I (calcium voltage-gated channel subunit alpha1 I)
- CDKN2D (cyclin dependent kinase inhibitor 2D)

Down-regulated or lower (38):
- BSPRY (B-box and SPRY domain containing)
- IQCH (IQ motif containing H)
- RRP8 (ribosomal RNA processing 8)
- TGFBR2 (transforming growth factor beta receptor 2)
- CCKBR (cholecystokinin B receptor)
- ABR (ABR activator of RhoGEF and GTPase)
- ATP8B2 (ATPase phospholipid transporting 8B2)
- NRIP2 (nuclear receptor interacting protein 2)
- BMP7 (bone morphogenetic protein 7)
- EFCAB14 (EF-hand calcium binding domain 14)
- EED (embryonic ectoderm development)
- ATOX1 (antioxidant 1 copper chaperone)
- DUSP3 (dual specificity phosphatase 3)
- CRYBB1 (crystallin beta B1)
- ATG4B (autophagy related 4B cysteine peptidase)
- B4GALT7 (beta-1,4-galactosyltransferase 7)
- GUCY1A2 (guanylate cyclase 1 soluble subunit alpha 2)
- FOLH1 (folate hydrolase 1)
- NAV2 (neuron navigator 2)
- BCL6 (BCL6 transcription repressor)
- MACF1 (microtubule actin crosslinking factor 1)
- EIF4EBP1 (eukaryotic translation initiation factor 4E binding protein 1)
- ADRB2 (adrenoceptor beta 2)
- HNRNPH2 (heterogeneous nuclear ribonucleoprotein H2)
- CNOT4 (CCR4-NOT transcription complex subunit 4)
- UBE3B (ubiquitin protein ligase E3B)
- ATP5PO (ATP synthase peripheral stalk subunit OSCP)
- CALR (calreticulin)
- CHRNA4 (cholinergic receptor nicotinic alpha 4 subunit)
- NRIP3 (nuclear receptor interacting protein 3)
- ARL1 (ARF like GTPase 1)
- ATP6V1D (ATPase H+ transporting V1 subunit D)
- JMJD6 (jumonji domain containing 6, arginine demethylase and lysine hydroxylase)
- DNASE2 (deoxyribonuclease 2, lysosomal)
- ADGRE3 (adhesion G protein-coupled receptor E3)
- BCAR3 (BCAR3 adaptor protein, NSP family member)
- TIMM17B (translocase of inner mitochondrial membrane 17B)
- CENPC (centromere protein C)
